# BRD-K78126613_-666_A375_6.0_h_10.0_um

Organism: Homo sapiens
Source: Harmonizome dataset LINCS L1000 CMAP Signatures of Differentially Expressed Genes for Small Molecules
Set type: small molecule perturbation
Association: gene-small molecule associations by differential expression of gene following small molecule perturbation
Measurement: gene expression by L1000 assay

Increased expression (111):
- TOB1 (transducer of ERBB2, 1)
- THSD7A (thrombospondin type 1 domain containing 7A)
- GADD45A (growth arrest and DNA damage inducible alpha)
- FRY (FRY microtubule binding protein)
- RHOB (ras homolog family member B)
- IER2 (immediate early response 2)
- NR4A2 (nuclear receptor subfamily 4 group A member 2)
- PPP1R15A (protein phosphatase 1 regulatory subunit 15A)
- DDIT3 (DNA damage inducible transcript 3)
- CFD (complement factor D)
- IER5 (immediate early response 5)
- PPP1R3C (protein phosphatase 1 regulatory subunit 3C)
- MAFF (MAF bZIP transcription factor F)
- GLA (galactosidase alpha)
- SUSD4 (sushi domain containing 4)
- AZGP1 (alpha-2-glycoprotein 1, zinc-binding)
- ZFP36 (ZFP36 zinc finger CCCH-type)
- NFKBIA (NFKB inhibitor alpha)
- DNAJB4 (DnaJ heat shock protein family (Hsp40) member B4)
- DUSP5 (dual specificity phosphatase 5)
- HMOX1 (heme oxygenase 1)
- PFKFB3 (6-phosphofructo-2-kinase/fructose-2,6-biphosphatase 3)
- HSPA6 (heat shock protein family A (Hsp70) member 6)
- SRGN (serglycin)
- FZD7 (frizzled class receptor 7)
- GABRP (gamma-aminobutyric acid type A receptor subunit pi)
- JUN (Jun proto-oncogene, AP-1 transcription factor subunit)
- FGL2 (fibrinogen like 2)
- ADM (adrenomedullin)
- ADRB2 (adrenoceptor beta 2)
- CITED2 (Cbp/p300 interacting transactivator with ED-rich tail 2)
- EGR1 (early growth response 1)
- ZNF331 (zinc finger protein 331)
- KLF4 (KLF transcription factor 4)
- MSMB (microseminoprotein beta)
- CHI3L1 (chitinase 3 like 1)
- MAFB (MAF bZIP transcription factor B)
- MUC5B (mucin 5B, oligomeric mucus/gel-forming)
- TNFAIP3 (TNF alpha induced protein 3)
- GPRASP1 (G protein-coupled receptor associated sorting protein 1)
- SOX4 (SRY-box transcription factor 4)
- RGS16 (regulator of G protein signaling 16)
- SIK1 (salt inducible kinase 1)
- PTN (pleiotrophin)
- MYC (MYC proto-oncogene, bHLH transcription factor)
- DUSP2 (dual specificity phosphatase 2)
- EGR3 (early growth response 3)
- CDKN1A (cyclin dependent kinase inhibitor 1A)
- OGN (osteoglycin)
- 1060P11.3
- SGK1 (serum/glucocorticoid regulated kinase 1)
- SLC2A3 (solute carrier family 2 member 3)
- NR4A3 (nuclear receptor subfamily 4 group A member 3)
- BBOX1 (gamma-butyrobetaine hydroxylase 1)
- UCP2 (uncoupling protein 2)
- DDIT4 (DNA damage inducible transcript 4)
- CD40 (CD40 molecule)
- DEPP1 (DEPP autophagy regulator 1)
- GJA1 (gap junction protein alpha 1)
- BTG2 (BTG anti-proliferation factor 2)
- IRF1 (interferon regulatory factor 1)
- SSPN (sarcospan)
- JUNB (JunB proto-oncogene, AP-1 transcription factor subunit)
- DNAJB1 (DnaJ heat shock protein family (Hsp40) member B1)
- FOXO4 (forkhead box O4)
- SLC7A7 (solute carrier family 7 member 7)
- PNP (purine nucleoside phosphorylase)
- NEU1 (neuraminidase 1)
- KRT5 (keratin 5)
- MMP1 (matrix metallopeptidase 1)
- PTGER4 (prostaglandin E receptor 4)
- EIF1 (eukaryotic translation initiation factor 1)
- BRD2 (bromodomain containing 2)
- GADD45B (growth arrest and DNA damage inducible beta)
- SERPINA1 (serpin family A member 1)
- ATF3 (activating transcription factor 3)
- ZFP36L2 (ZFP36 like 2 zinc finger CCCH-type)
- SCPEP1 (serine carboxypeptidase 1)
- ID2 (inhibitor of DNA binding 2)
- SRSF7 (serine and arginine rich splicing factor 7)
- FXYD6 (FXYD domain containing ion transport regulator 6)
- TIPARP (TCDD inducible poly(ADP-ribose) polymerase)
- CCN1 (cellular communication network factor 1)
- H2BC5 (H2B clustered histone 5)
- ID3 (inhibitor of DNA binding 3)
- ARC (activity regulated cytoskeleton associated protein)
- HES1 (hes family bHLH transcription factor 1)
- DUSP1 (dual specificity phosphatase 1)
- KLF6 (KLF transcription factor 6)
- CCL4 (C-C motif chemokine ligand 4)
- GEM (GTP binding protein overexpressed in skeletal muscle)
- BAG3 (BAG cochaperone 3)
- FOSB (FosB proto-oncogene, AP-1 transcription factor subunit)
- HSPH1 (heat shock protein family H (Hsp110) member 1)
- EIF4A1 (eukaryotic translation initiation factor 4A1)
- H2BC8 (H2B clustered histone 8)
- EGR2 (early growth response 2)
- HSPA1A (heat shock protein family A (Hsp70) member 1A)
- FOS (Fos proto-oncogene, AP-1 transcription factor subunit)
- KLF2 (KLF transcription factor 2)
- ADIRF (adipogenesis regulatory factor)
- GDF15 (growth differentiation factor 15)
- ID1 (inhibitor of DNA binding 1)
- NR4A1 (nuclear receptor subfamily 4 group A member 1)
- TPBG (trophoblast glycoprotein)
- OLFM4 (olfactomedin 4)
- KRT15 (keratin 15)
- ALDOC (aldolase, fructose-bisphosphate C)
- KLF10 (KLF transcription factor 10)
- HSPA2 (heat shock protein family A (Hsp70) member 2)
- ENPEP (glutamyl aminopeptidase)

Decreased expression (49):
- TMF1 (TATA element modulatory factor 1)
- ACP6 (acid phosphatase 6, lysophosphatidic)
- ANXA3 (annexin A3)
- NEK7 (NIMA related kinase 7)
- LBR (lamin B receptor)
- WSB2 (WD repeat and SOCS box containing 2)
- HLTF (helicase like transcription factor)
- EDEM1 (ER degradation enhancing alpha-mannosidase like protein 1)
- SLC39A8 (solute carrier family 39 member 8)
- TXLNA (taxilin alpha)
- EPRS1 (glutamyl-prolyl-tRNA synthetase 1)
- SACM1L (SAC1 like phosphatidylinositide phosphatase)
- CEMIP2 (cell migration inducing hyaluronidase 2)
- ATP2B1 (ATPase plasma membrane Ca2+ transporting 1)
- KIF2C (kinesin family member 2C)
- CENPF (centromere protein F)
- PTPN11 (protein tyrosine phosphatase non-receptor type 11)
- DUSP4 (dual specificity phosphatase 4)
- BTBD3 (BTB domain containing 3)
- MRTFB (myocardin related transcription factor B)
- UBE3C (ubiquitin protein ligase E3C)
- FOLR1 (folate receptor alpha)
- USP22 (ubiquitin specific peptidase 22)
- CRK (CRK proto-oncogene, adaptor protein)
- EPB41L4B (erythrocyte membrane protein band 4.1 like 4B)
- UBE2E1 (ubiquitin conjugating enzyme E2 E1)
- TSPAN3 (tetraspanin 3)
- ALCAM (activated leukocyte cell adhesion molecule)
- B4GALT5 (beta-1,4-galactosyltransferase 5)
- ATP1A1 (ATPase Na+/K+ transporting subunit alpha 1)
- SET (SET nuclear proto-oncogene)
- MTDH (metadherin)
- PANK3 (pantothenate kinase 3)
- SLC7A11 (solute carrier family 7 member 11)
- OSBPL8 (oxysterol binding protein like 8)
- IARS2 (isoleucyl-tRNA synthetase 2, mitochondrial)
- BMI1 (BMI1 proto-oncogene, polycomb ring finger)
- FAM120A (family with sequence similarity 120 member A)
- RCN2 (reticulocalbin 2)
- KIF14 (kinesin family member 14)
- LAPTM4B (lysosomal protein transmembrane 4 beta)
- PLK1 (polo like kinase 1)
- CCND1 (cyclin D1)
- RRP1B (ribosomal RNA processing 1B)
- MAP1B (microtubule associated protein 1B)
- MLEC (malectin)
- NFIB (nuclear factor I B)
- COL5A1 (collagen type V alpha 1 chain)
- CALD1 (caldesmon 1)
